Ionomycin
Homo sapiens, Enrichr library LINCS L1000 Chem Pert Consensus Sigs

Set type: genes differentially expressed after treatment with a drug or compound
Resource: https://maayanlab.cloud/sigcom-lincs/#/Download

Up-regulated or higher (247):
DMD, STAC, TFPI, PDE4B, TXNIP, PFKP, DDIT3, PAMR1, HPRT1, ANXA2, WSB1, HSPA2, TCIM, HEY1, CLIC1, SERINC5, MAP1B, LY75, GFPT1, DYNC1LI1, TMC5, SDF2L1, TMEFF1, NFIB, ATP2B1,
MYO1B, LAMC2, IER5, CRIP2, GULP1, FZD5, ASRGL1, CSGALNACT2, HERPUD1, SPRY2, DKK3, CAV2, ACOT9, FSCN1, MAOA, CDC42, CCNB1IP1, MBOAT7, ARF6, ACSL3, ATP1A2, DNAJB4, IRS2, PAQR3, HSPA5,
DDX10, CCNB1, CTH, CPM, GADD45A, RBKS, GPM6B, ADSL, PER2, ATG3, NRN1, TKTL1, CDK2AP2, PCDH9, CHIC2, BPHL, ZNF160, LEFTY1, SCD5, TCF7, CD55, AZIN1, SPATS2L, DPYSL4, TAGLN2,
ABCG1, ERO1A, ST18, VWF, PSAP, SWAP70, ACLY, DNAJC6, FRZB, TRAM1, GPER1, ARHGAP29, SNAP25, EPB41L3, TSPAN8, JAG1, SLC35A5, SLC12A2, DYRK3, MT1M, USP6NL, USP3, UPP1, RIPK2, EREG,
IGF2BP3, DFFB, FDX1, DNAJA3, SORBS3, CSGALNACT1, AHNAK, LMO3, SLC16A4, DNAJB9, HMGA1, RAPGEF2, ZBTB10, MUC4, DRC9, LGALS3, GPM6A, GRB7, SLC27A3, NT5E, TFPI2, PIR, TLR4, PIGA, KLF4,
CLEC3B, SEMA6A, NAV2, PDE4D, SFTPA2, AOC1, POPDC3, ELOVL5, P2RX4, COMT, DACH1, ZFPM2, PHLDA2, JMJD1C, FAR2, DEGS1, NRP1, MALL, P4HB, GALC, FN1, THSD7A, FASN, AVPI1, CHL1,
NOS3, ABCC3, SOX17, RRAS2, LRP4, RNASE6, HIPK1, ENPP4, KHDRBS3, ABCG2, TSPAN7, ICAM2, HDHD5, AHR, RNH1, RNASE1, HIRA, HOXD1, DCLK1, ME2, EIF5A, SAT1, SCN3A, HSPA8, SERPINB6,
AQP4, BCL2L13, HOPX, PLPPR4, GSTP1, JOSD1, OPHN1, CYB561, NAMPT, HPCAL1, PON3, ENO1, IKZF1, NEBL, AQP3, NEFM, PUDP, CD83, SELENOW, TBC1D8, JAK2, STOM, IVNS1ABP, P4HA1, ADIRF,
APOLD1, PPA1, MTHFD2, PHLDA1, SCG3, ZFX, RAB8B, MANSC1, NEFH, TSPAN4, SFTPC, PI4KA, SYBU, CNPY3, MAFF, RTN1, CYBB, COL21A1, CD86, SPINT2, KLHDC2, TBC1D31, SLC26A3, F2RL1, RIOK3,
UNC13B, TARP, EIF5, TFRC, GPRC5A, MFNG, RANBP9, CEACAM5, CEACAM6, STT3A, CRELD2, ADCY7, UFM1, RIOX2, CAST, ECHDC3, CLU, NRCAM, NVL, DNAJA1, TPD52, STMN2

Down-regulated or lower (249):
NCAPD2, PAFAH1B3, NELL2, GRAMD2B, KRT23, GZMB, CXCL12, KANK2, PLA2G15, FANCL, PSMB3, ACSL1, EPHA3, MFAP4, CNN1, CES1, ZCCHC24, MMP7, KRT15, TCN1, RBP1, GNA11, C1R, S100A4, CYFIP2,
EML3, CPA3, SELENBP1, PFN2, GALNT11, CCNG1, GNG10, AGT, SELENOP, CRABP2, ABL1, MATN2, SFRP1, STMN1, RNF130, MLF2, CCDC69, LTF, LCN2, C1S, MEIS2, LUM, BST2, ALB, GNAS,
NPC2, MN1, MSL1, PRDX2, PKIG, TMEM45A, TRIB2, PHACTR2, APOH, CXCL10, SPON1, IFITM1, BLCAP, IFITM3, FMO3, WT1, CD74, ELF5, RIDA, RARRES2, CBX5, SPCS1, ANXA9, INPP5A, HLA-F,
DCN, S100A8, ATP6V1D, TAX1BP3, GSTA1, VTCN1, ADAMTS3, SNTB2, KRT5, IL32, GAS1, KIF14, FAH, EIF4G3, SIX1, COL4A6, SERPINF1, PDLIM3, PCP4, COPS7A, VCAM1, PRKAR2A, SLC7A8, COL16A1, SNX7,
COL11A1, NYNRIN, PDLIM7, SOBP, PDZK1, HSPB7, DUSP11, MEIS1, IGLL1, TFAM, ENAH, HOXC6, BTBD3, AURKB, CHD4, NHP2, STUB1, AZGP1, PAFAH1B1, PRR7, TK1, SNAI2, PRKCA, TTC3, CD9,
KRT14, RHOBTB1, CDC25B, FAP, ASPH, IFITM2, KRT17, RBM38, HOXC10, ARMC8, TNPO3, DPT, SMAD7, SIRT3, LYZ, UBQLN2, MMP9, BIK, CA12, THBS2, CHI3L1, PTPRA, NIT1, TMEM158, PLAT,
PRKD3, PBX1, LIMA1, MFAP5, SERPINE2, SLPI, PITX1, FGB, PDGFC, PCNA, GPNMB, HLA-C, S100A2, RHOBTB3, INHBA, HNRNPH2, KRT19, PDE8B, IFI16, ENPP1, PODXL, TPSB2, STK26, BDH2, ASS1,
QPRT, CRISP3, HDDC2, RRAGD, CTSB, TMEM14A, PSMB4, AUTS2, LRRC15, MFAP2, GPC3, ABCB1, C1RL, TCF4, ASPN, CENPB, MXRA7, KIF5B, E2F2, RYBP, DIPK1A, TBC1D16, LGALS3BP, CTSK, HP,
CCL20, APOB, C3, GALNT2, SIX2, GOLM1, SLC24A3, VOPP1, TPSAB1, CFB, EFNB3, HLA-B, TOR1AIP1, ERC1, TACSTD2, ATP1B1, RGS2, TCL1A, MRFAP1L1, PDZK1IP1, GOLGA8A, TRAF5, TSPYL4, AKR1B10, GALNT1,
F12, SMARCD3, ESR1, NUSAP1, MMP13, SMAD1, SUB1, PTGIS, EZH2, ALDH3A1, PI3, IFI44, CYTL1, CLC, SUV39H1, RBM34, ALDH3B2, RERE, COL6A2, CXCL14, SOX4, COMP, MXRA5, ATP6V0E2
